# FFAR1 knockdown 96h HT29

Organism: Homo sapiens
Source: Enrichr library L1000 Kinase and GPCR Perturbations
Set type: genes differentially expressed after knockdown, knockout, mutation or overexpression of the named gene
Resource: https://clue.io/

Up-regulated or higher (300):
AAK1, ABHD18, ACSM1, ADAM8, AKAP13, APPBP2, ARNT, ASPSCR1, ATG12, ATP5MC2, ATP6V0A2, ATRAID, AVEN, BIRC3, BLCAP, BRD3, BTN2A1, BUD31, C2CD2, CALCB, CAPRIN2, CCDC57, CCNT2, CCT6B, CD28,
CDK17, CDKAL1, CDKN1A, CDS1, CFAP44, CHRDL1, CHRNE, CHST11, CIB1, CLEC3B, CLEC4M, CLN6, CLSTN3, CLTC, CMKLR2, CNOT8, COLGALT2, CPLX2, CREM, CRX, CRYBB1, CSAD, CT62, CTC1, CXCL14,
CXCL5, CYP2R1, CYP7A1, DBF4, DDX43, DELEC1, DES, DIDO1, DOCK6, DOK5, DTNB, DUSP14, DYM, DYNC1LI1, DZIP3, EGOT, EGR4, EIF1, EIF4EBP1, EPB41L3, ERBB3, ERF, ERO1A, F3, FAF2,
FAM107A, FAM224A, FAM53B, FAM8A1, FBXL5, FGF8, FIP1L1, FMNL1, FN1, FOXD3, FRMPD1, FTL, FUBP1, GAB1, GATA3, GDF5, GLB1L, GLRA1, GNAI1, GOLGA8H, GPATCH3, GPR15, GPR63, GRIK1, GTF2F2,
GTF3C4, GUCY1A2, GUK1, H1-1, H2AC13, H2AC15, H3-4, H4C7, H4C8, HCG4, HDGFL3, HECTD4, HIF3A, HK2, HLA-C, HMGXB4, HOMER2, HOXA4, HOXD12, HPS1, HTR1A, IFNGR1, IGH, IGSF1, IKZF5,
INPP4A, INPP4B, ITGB8, KAZALD1, KCNC3, KIR2DL1, KLF4, KLF5, KLHDC2, KLRC3, KLRC4, LAG3, LAP3, LBR, LINS1, LIPG, LLPH, LOC100130331, LOC100272228, LRIT1, LRP10, LRRC1, LUC7L3, LUZP2, LY9,
LZTS1, MAK, MAMLD1, MAP1LC3C, MAP3K9, MAPKAPK2, MAPT, MEP1B, METRN, MMP25, MRPS18C, MTSS2, MYCBP2, N4BP3, NABP1, NACA4P, NDUFV1, NPC1, NPDC1, NPHP4, NR2F2, OAZ3, OPRM1, OR10H2, OR7A17,
OSTM1, P4HA1, P4HA2, PAPSS2, PCDHA5, PDGFA, PHF20L1, PHLPP1, PIAS2, PKD2L2, PKNOX1, PLCE1, PNLIPRP2, PNN, POU4F3, POU6F1, PPIE, PPP1R2, PPP1R3D, PPP2R5C, PPP4R3A, PPP4R4, PPY2P, PRELID3B, PRKAB2,
PRKD1, PRKDC, PRSS3, PSD, PSPH, PTPN6, QKI, R3HCC1L, RAD51, RASSF9, RBM48, RELB, RFX1, RGS6, RIMS1, RPL15, RPL35A, RPRD1A, RPS26, RRAGD, RRBP1, RWDD2A, RXRG, SAT1, SCN7A,
SDHB, SEC14L4, SEC24D, SEC61B, SGPL1, SHPK, SIK2, SLC22A4, SLC25A44, SLC35A5, SLC39A6, SLC6A2, SLPI, SMARCA4, SNHG20, SOS2, SOX18, SPATA6, SPIDR, ST3GAL1, ST3GAL5, STAMBP, STK32B, STUM, STX2,
TAPBP, TBC1D22B, TBX1, TDRD3, TFDP2, TFE3, TGM2, TLL2, TM4SF20, TMEM151B, TMEM184C, TMEM238L, TMEM267, TMEM59L, TMLHE, TNNT2, TOPORS, TPRA1, TRBC2, TREH, TRGV5, TRIM27, TRIM8, TRPA1, TSPAN1,
TSPAN15, TUFT1, UBE2D1, UNC13A, UPK3B, VPS26A, VSTM4, VWA7, YARS1, YIPF1, ZBED4, ZBTB33, ZBTB6, ZC3H15, ZFR, ZMAT3, ZMAT4, ZMYND8, ZNF22, ZNF227, ZNF3, ZNF44, ZNF493, ZNF711, ZNF771

Down-regulated or lower (300):
ABCC1, ABTB2, ACSM3, ADAM5, ADD1, ADRB1, AFF4, AGO1, ALX3, ANKRD7, ANXA5, AP3M2, APOM, ARHGDIA, ARHGEF15, ARMCX4, ASCL3, ASPM, AVPR1A, B3GAT3, BET1L, BICD2, BTBD2, BTRC, C19orf53,
CAPN1, CAPN10, CAT, CATSPERB, CBFA2T3, CBX2, CBX8, CCDC28B, CCDC33, CCT8, CD2AP, CD300C, CD4, CD68, CDKN2A-AS1, CEACAM4, CEP164, CKAP5, CLEC1B, CNGB3, CNTNAP2, COL4A4, COL7A1, COLEC10, COMMD8,
COPS7B, COX7A2L, CPA3, CPLANE2, CPSF4, CREB1, CRHR1, CRHR2, CRLF1, CROCCP3, CSTF2, CTNNA3, CUL7, CYB561, CYFIP1, DARS1, DDB1, DDX1, DDX19A, DDX21, DHX34, DKFZP434A062, DNASE1L2, DOHH, DPEP2,
DSCC1, DSCR4, DUSP21, DYNC1I2, ECHDC3, EIF1AX, ELK1, EPO, ERN1, FAM193A, FAM32A, FASTK, FETUB, FEZF2, FKBP8, FLJ11710, FOXC1, FSTL4, GABARAPL3, GCGR, GDI1, GHRHR, GINS1, GIPR, GLRA2,
GLUD1, GNAT1, GPR176, GPR3, GPX7, GREM2, GRP, GSTCD, GSTT2, GTSE1, GYPE, H2BC15, HADH, HDAC7, HEPH, HFE, HHLA1, HMGB3P1, HNRNPA0, HNRNPH1, HNRNPK, HOXC8, HSPE1, HTR1D, HTR3B,
HTR7P1, IAPP, IER2, IGHG1, IQSEC2, IRS4, ITPR2, JUN, KCNC4, KCNE2, KIAA0509, KIAA0930, KIF1C, KLF6, KLK14, L3MBTL1, LAMA5, LILRA3, LIN28A, LOC100131825, LOC389906, LOC440792, LPAR4, LRP8, LRRC15,
LSM5, LYPLA2P1, MAG, MAPRE3, MAST2, MDFIC, MEAK7, METTL8, MIA2, MLH1, MLYCD, MOCS1, MOGAT2, MPC2, MPL, MRGBP, MRM1, MRM2, MRNIP, MTOR, MYL7, MYO19, MYO1A, MYO7A, MZT2A,
NAA80, NAT1, NAT10, NEDD4, NFKBIL1, NFRKB, NHLH2, NIPSNAP1, NIT1, NLK, NLRP2, NOL12, NUP54, NYNRIN, ODAD2, OGT, OR1D2, OR1F1, PACS1, PAX1, PCDHA2, PCDHB1, PCDHGA9, PCID2, PDCD1,
PDE6A, PDPR, PGRMC2, PHTF2, PITX3, PLEK2, PLOD3, POLE, PPIL6, PRDM1, PRPSAP2, PRR34, PRSS53, PRY, PSG9, PSMC1, PSMC5, PTK7, QTRT1, RAB31, RAD54B, RAD54L2, RARG, RARRES2, RBPJL,
REEP2, RFC1, RFC4, RGSL1, RNF17, RNF40, RPL24, RPL27, RPL29, RPL7A, RPLP1, RPS10, RPS3A, RPS9, RSPH6A, RTEL1, RTL8C, S100A3, SBNO2, SETBP1, SGF29, SH3GLB1, SHMT1, SIGLEC9, SLC10A1,
SLC19A1, SLC25A1, SLC25A17, SLC26A1, SLC5A7, SLC6A3, SLC6A4, SLCO1B1, SNCG, SPATA31C2, SPIN2A, SPINT2, SRSF3, ST14, ST6GALNAC2, SYDE1, SYNPO, SYT2, TAF6, TAF6L, TAL1, TANK, TEX13A, TFAP4, TFCP2L1,
TFEC, TM4SF5, TMEM109, TNFRSF9, TPT1, TROAP, TTC22, TUBA1B, UBE2L3, UNC5B, USP49, VEGFC, VSX1, WDCP, WDR62, WIZ, XRCC3, ZCCHC10, ZER1, ZNF133, ZNF16, ZNF287, ZNF408, ZSCAN32, ZWINT
